Gene set: HMGA1
Species: Homo sapiens
Database: Harmonizome dataset CM4AI KOLF21J CRISPRi Gene Perturbation Atlas
Description: high mobility group AT-hook 1. This gene encodes a non-histone protein involved in many cellular processes, including regulation of inducible gene transcription, integration of retroviruses into chromosomes, and the metastatic progression of cancer cells. The encoded protein preferentially binds to the minor groove of A+T-rich regions in double-stranded DNA. It has little secondary structure in solution but assumes distinct conformations when bound to substrates such as DNA or other proteins. The encoded protein is frequently acetylated and is found in the nucleus. At least seven transcript variants encoding two different isoforms have been found for this gene. [provided by RefSeq, Jul 2008] (NCBI Entrez Gene Database, 3159)
Set type: gene perturbation
Association: gene-gene perturbation associations by differential expression of gene A following perturbation of gene B
Measurement: gene expression by RNA-seq

Increased expression (220):
LDHAL6A, TMEM229A, KCND3, SLC39A5, IL12RB1, MAGEB2, TPSB2, SCNN1B, GUCY2D, SBSN, LAMP3, CLDN5, PSKH2, NAT16, TM4SF20, COLEC10, EBF3, CFAP206, HMX1, SLC22A14, ZNF99, BRINP2, DUXB, PI16, OR2AG2,
DDN, CD19, NANOS2, CXorf65, ACVRL1, DPEP2, CASP4, PCDHB4, OLIG1, LMO1, NOTUM, MEIG1, DEFB124, ARPP21, ERLIN2, F2, TMEM121, GIMD1, ARHGAP36, ABCG5, RFPL3, MBD3L3, PAX4, PAX5, PLCH2,
FAM156B, TAS2R1, GFI1, RFPL2, MYO16, ZNF503, KRT86, FMO2, CEACAM6, TMPRSS4, NHLH1, BDKRB2, NDP, HNF1B, RAG1, IRAG2, CIMIP7, LOC124906010, H3C13, ATP5MGL, MPIG6B, RTL9, NSG2, SQOR, PXDC1,
FGFBP2, ELAVL4, GRXCR1, ZRANB3, NTRK2, HLF, LRRD1, CARD16, SLC5A8, RAB44, CLDN9, PGA4, TACR2, ATP2B3, SPDYC, MYOG, TBX5, CXCL16, CLDN2, DRC11L, MYO1G, SLFN12L, GOLGA6A, TREH, CDH19,
CYS1, MUCL1, WNT7A, MCCD1, GRIN3A, CYSLTR1, ADGRA1, PRSS57, HSF4, SERPIND1, OR9Q1, SLA2, AKR1B15, CNTF, HCRT, STAB1, FGA, RBM24, IL27, GJB6, SIDT1, FAM151A, CNR2, C10orf105, DRC7,
BTG4, KCNA1, NYX, PDCD1LG2, DMRT1, SYNGR4, F13B, OR4D2, DND1, CD28, PRAC2, RIIAD1, SLC22A9, THEM6, LYZL1, TEX35, FRMPD1, PF4V1, SP6, CHIA, IFITM10, PITX3, TPPP, CD33, CD34,
DHRS9, SGCA, LEP, SNTN, OR4D10, EBI3, MLC1, ABCA4, TMC8, DBX2, POTEE, LRRC74B, RAP1GAP, PPP1R1B, TMOD1, PCNT, GRIK4, CEP192, RAD18, RRAS2, LYRM9, SH3PXD2A, SH3RF2, TTC33, NFE2L3,
VEPH1, GPR173, IL6ST, TTC5, MEDAG, DNAAF4, TRPV2, SETD2, MAP1LC3B, CARD18, RNF169, FER1L5, CHD5, PRRT4, MAGIX, TMEM161B, TEAD2, GAL, ETFRF1, SMIM29, LAGE3, EIF4H, NAA38, ZNF579, ZNF273,
AAMP, ZNF213, STK38L, POLQ, PLCG2, GOLT1B, LINC02798, GRB10, FAM78A, SLC23A1, GTSF1, FERRY3, CAB39, GPR158, KLHDC4, ERRFI1, PSMB9, HARS1, SLC25A51, VEGFD

Decreased expression (105):
- IDUA (alpha-L-iduronidase)
- CBFA2T3 (CBFA2/RUNX1 partner transcriptional co-repressor 3)
- HMGA1 (high mobility group AT-hook 1)
- GABRA2 (gamma-aminobutyric acid type A receptor subunit alpha2)
- GPR171 (G protein-coupled receptor 171)
- NBPF10 (NBPF member 10)
- MID2 (midline 2)
- LAIR1 (leukocyte associated immunoglobulin like receptor 1)
- KLF9 (KLF transcription factor 9)
- TIGD3 (tigger transposable element derived 3)
- PDE1B (phosphodiesterase 1B)
- PCDHGB4 (protocadherin gamma subfamily B, 4)
- MUSK (muscle associated receptor tyrosine kinase)
- CHD9 (chromodomain helicase DNA binding protein 9)
- RUFY4 (RUN and FYVE domain containing 4)
- RAMP3 (receptor activity modifying protein 3)
- SHISA7 (shisa family member 7)
- TRPM2 (transient receptor potential cation channel subfamily M member 2)
- TAL2 (TAL bHLH transcription factor 2)
- MCFD2 (multiple coagulation factor deficiency 2, ER cargo receptor complex subunit)
- MAMLD1 (mastermind like domain containing 1)
- TOMM20L (translocase of outer mitochondrial membrane 20 like)
- OR2A42 (olfactory receptor family 2 subfamily A member 42)
- CFAP126 (cilia and flagella associated protein 126)
- PLCXD3 (phosphatidylinositol specific phospholipase C X domain containing 3)
- ADCY10 (adenylate cyclase 10)
- MYL7 (myosin light chain 7)
- DENND2D (DENN domain containing 2D)
- LIF (LIF interleukin 6 family cytokine)
- WDR31 (WD repeat domain 31)
- TNFRSF19 (TNF receptor superfamily member 19)
- ITGAM (integrin subunit alpha M)
- ALKAL1 (ALK and LTK ligand 1)
- SETDB1 (SET domain bifurcated histone lysine methyltransferase 1)
- FSHR (follicle stimulating hormone receptor)
- FGF20 (fibroblast growth factor 20)
- MAP6 (microtubule associated protein 6)
- PTX3 (pentraxin 3)
- CYTIP (cytohesin 1 interacting protein)
- DDIT3 (DNA damage inducible transcript 3)
- TMEM183A (transmembrane protein 183A)
- MGRN1 (mahogunin ring finger 1)
- HIGD2A (HIG1 hypoxia inducible domain family member 2A)
- TDRP (testis development related protein)
- ACOT13 (acyl-CoA thioesterase 13)
- PIMREG (PICALM interacting mitotic regulator)
- FZD8 (frizzled class receptor 8)
- GYPC (glycophorin C (Gerbich blood group))
- ZNF480 (zinc finger protein 480)
- RBM34 (RNA binding motif protein 34)
- CFAP119 (cilia and flagella associated protein 119)
- TFCP2L1 (transcription factor CP2 like 1)
- CCDC110 (coiled-coil domain containing 110)
- TFAP2C (transcription factor AP-2 gamma)
- PJA1 (praja ring finger ubiquitin ligase 1)
- CCDC125 (coiled-coil domain containing 125)
- TACO1 (translational activator of cytochrome c oxidase I)
- SLC49A3 (solute carrier family 49 member 3)
- ABCE1 (ATP binding cassette subfamily E member 1)
- FHOD3 (formin homology 2 domain containing 3)
- CCNG1 (cyclin G1)
- DUSP14 (dual specificity phosphatase 14)
- FBXO33 (F-box protein 33)
- SEPTIN8 (septin 8)
- FAM227B (family with sequence similarity 227 member B)
- KPNB1 (karyopherin subunit beta 1)
- ANK1 (ankyrin 1)
- SSBP4 (single stranded DNA binding protein 4)
- ZBTB26 (zinc finger and BTB domain containing 26)
- CNOT6 (CCR4-NOT transcription complex subunit 6)
- LIPT2 (lipoyl(octanoyl) transferase 2)
- PCCA (propionyl-CoA carboxylase subunit alpha)
- LTBR (lymphotoxin beta receptor)
- IL23A (interleukin 23 subunit alpha)
- RUFY1 (RUN and FYVE domain containing 1)
- H2BC8 (H2B clustered histone 8)
- MRPS2 (mitochondrial ribosomal protein S2)
- AGAP9 (ArfGAP with GTPase domain, ankyrin repeat and PH domain 9)
- OPLAH (5-oxoprolinase, ATP-hydrolysing)
- TNFRSF25 (TNF receptor superfamily member 25)
- ELOA (elongin A)
- P2RY14 (purinergic receptor P2Y14)
- INSYN2B (inhibitory synaptic factor family member 2B)
- UAP1L1 (UDP-N-acetylglucosamine pyrophosphorylase 1 like 1)
- PABPC1L2B (poly(A) binding protein cytoplasmic 1 like 2B)
- IFNAR2 (interferon alpha and beta receptor subunit 2)
- ATG16L2 (autophagy related 16 like 2)
- FZD7 (frizzled class receptor 7)
- UBE2B (ubiquitin conjugating enzyme E2 B)
- BCL2L11 (BCL2 like 11)
- NADK (NAD kinase)
- SERINC2 (serine incorporator 2)
- ISCU (iron-sulfur cluster assembly enzyme)
- RPL13A (ribosomal protein L13a)
- YIPF2 (Yip1 domain family member 2)
- ZNF746 (zinc finger protein 746)
- PPP1R13B (protein phosphatase 1 regulatory subunit 13B)
- GPN3 (GPN-loop GTPase 3)
- EGLN2 (egl-9 family hypoxia inducible factor 2)
- RHOBTB1 (Rho related BTB domain containing 1)
- BSG (basigin (Ok blood group))
- R3HDM2 (R3H domain containing 2)
- DLL3 (delta like canonical Notch ligand 3)
- PTGES3L (prostaglandin E synthase 3 like)
- RTKN2 (rhotekin 2)
